Factor Rbm25 Myc Myeloid GSE114027 1
Homo sapiens, Enrichr library RNAseq Automatic GEO Signatures Human

Study: GSE114027
Set type: genes differentially expressed between conditions of a GEO RNA-seq study

Up-regulated or higher (250):
PAG1, CHAC1, AKR1A1, PLXNA1, KAT7, MED15, RNF19A, MYH9, EPRS1, SKA2, RPL4, INPP5D, RNF41, AP2B1, PFKFB4, PGM1, HK2, LGALS8, RLF, RUVBL2, NARF, ZBED3, MYC, EEF1A1, HIRIP3,
EIF4B, TIFA, KHSRP, CCAR2, EGLN1, BIN1, DNMT1, PDK1, FAM234B, STEAP3, RNMT, SLC2A3, SYK, ASNS, COX7C, CACUL1, SESN2, PDAP1, FKBP4, APLP2, ECE1, HUWE1, SLC7A5, YARS1, SNRNP48,
ZNF436, OCRL, VLDLR, EIF3L, TCOF1, PIM1, ADM, SEMA4D, CHD2, NONO, MYH10, SDK1, EIF4E2, DARS1, SMARCA2, PTBP1, PPCS, VEGFA, TRIM71, CARHSP1, NDRG1, GARS1, RBFOX2, ATRN, FANCE,
CPOX, ZNF419, ANKZF1, HLA-DRA, MKI67, ALDOC, RPL37, TNS1, TOP2A, TULP3, ATF4, RSL24D1, CAB39L, CDK6, P2RX7, ZKSCAN8, FAM162A, ANKRD11, HILPDA, SMAD3, CARS1, SMARCC1, CD300A, DCTN1, DDIT4,
CDKN1B, RPS2, PC, NLRP3, LIMK1, CLDN4, CFDP1, PBXIP1, TMEM268, NOP53, RPL30, LONP1, PATL1, PCBP2, KCTD3, SIAH2, HNRNPU, CMTM3, PDCD6IP, SF3B1, AGPAT3, MPI, PPARD, F13A1, GBE1,
INSIG2, CDYL, PLOD1, EPN1, GLUL, PRRC2A, JADE2, EIF4EBP1, SNRK, SRP14, CDT1, ANP32A, SDC4, SHMT2, DHRS3, PABPC1, NAT10, LDHA, SMAP2, AATF, HMGN2, HLA-B, HGF, PHF6, ANKRD40,
FAM168A, FLNB, PARP1, SCART1, FKBP5, AARS1, POFUT4, ARPC3, MGAT4B, BNIP3, RABL6, KDM3A, SLC1A5, ZNF292, RPL10A, CCPG1, CENPF, CHRAC1, GNPTAB, TOP1MT, TAOK3, HERPUD1, PSAT1, SSRP1, ZNF395,
CD74, TPI1, EIF4H, IGF2BP3, CENPH, WDR54, CNOT12, RERE, NHSL1, BNIP3L, SLC38A2, NPEPPS, IFT57, MYO10, PPP1R3B, SRPK2, WARS1, CKAP5, MNS1, GPT2, DDIT3, TRIB3, SUN2, KIF2C, SLC6A8,
GYS1, SERPINE1, PSIP1, CDC25B, MED13L, BLACE, HLA-DRB1, ADGRA2, TNS3, USP28, IPO5, PEX11B, TSC22D3, COPS7A, BAZ2A, MED12, ZNF687, SLC2A5, ITM2C, MTHFD2, CD48, GPI, BBC3, SLC3A2, SPTBN1,
TMBIM6, PEBP1, TPX2, VGLL4, BCKDHA, JDP2, ILF3, PHF21A, ATP5F1B, P4HA1, CCDC90B, MYLIP, ANXA2R, IRF8, NEDD9, ZNRF1, ENO1, BHLHE40, TPSAB1, PRKAR2A, B4GALT1, RNF40, KDM4B, PHGDH, IMPDH2

Down-regulated or lower (250):
ABCA2, ABCA7, ACAT2, ACSL1, ACSS2, ADA2, ADGRE1, AKIRIN1, AL513122.1, ALDH4A1, ANGPT4, ANKRD13D, ANKRD52, ANPEP, ANXA2, AP5B1, AQP9, ARF4, ARSD, ATP8B4, AZU1, B4GALNT3, BICDL1, BST1, C1RL,
C5AR1, C5AR2, CALM1, CAPG, CAPN3, CAT, CCL2, CCL3, CCL7, CCND3, CCNE2, CD2BP2, CD300C, CD300LF, CD46, CD52, CD53, CD63, CD82, CDC42EP3, CDC42SE1, CDKN1A, CHI3L1, CHPF2, CLDN12,
CLEC5A, CMTM6, COL9A2, CORO2A, CPT1B, CR1, CRYBG1, CSF3R, CTSS, CXCL8, CXCR3, CYB561A3, CYBB, CYTH4, DNAJC5, EHD1, EIF2AK2, ENTPD7, ERG28, FASTKD5, FCAR, FCER1G, FCER2, FCMR, FCN1,
FDPS, FGL2, FGR, FMNL1, FTH1, FTL, FUCA1, G6PD, GALNT7, GGT1, GLO1, GMIP, GOLGA3, GPR15LG, GPR84, GSN, HECW1, HELZ2, HERC6, HIP1, HK3, HM13, HMGCS1, HSPA1A, HSPA1B,
HSPA8, HYAL3, ID2, IFI30, IFI6, IL18R1, IL22RA2, INHBB, IPCEF1, IRF7, IRF9, IRGQ, ISG15, ITGAL, ITGAX, ITGB7, KCNE3, KCP, KIF17, KIR2DL4, KIR3DL2, KLHL18, LAT, LFNG, LGALS1,
LGALS3, LILRA2, LPAR2, LSP1, LST1, LYZ, M6PR, MAFB, MAFG, MBOAT7, MCEMP1, METTL9, MGAM, MGLL, MLPH, MNDA, MOB4, MS4A7, MST1, MT-CO1, MT-CYB, MT-ND1, MT-ND2, MTRNR2L12, MTRNR2L8,
MVD, MVP, NACC2, NAIP, NCF1, NCF1B, NCF1C, NCF4, NCOA4, NQO1, NTNG2, OAS1, OAS2, OAS3, OASL, OLFML2B, OSTM1, P4HB, PAFAH1B2, PARP14, PARP9, PECAM1, PHACTR3, PHLDA1, PLAC8,
PLEC, PLSCR1, PNP, PPBP, PPIF, PRAM1, PRAME, PRKAR1B, PSTPIP1, PTAFR, QSOX1, RAB37, RAB5IF, RASSF2, RASSF4, RNASE1, RNASE2, RNASE3, RNASE6, RP11-309L24.4, RYR2, S100A4, S100A9, S100B, SACM1L,
SAMD9L, SAT1, SCPEP1, SEMA6B, SH3BGRL3, SIGLEC1, SIGLEC7, SIRPB1, SLC25A20, SLC30A1, SLC31A2, SLC35F5, SLC36A1, SLCO4C1, SMOX, SNX11, SPP1, SQSTM1, SRGN, SRSF3, SSH3, STAT1, STK17A, STXBP5, SUCNR1,
SYTL1, TAGAP, TDRD7, TFRC, TGFBR1, TGM5, THEMIS2, TM7SF2, TMEM138, TMEM167A, TMSB4X, TNF, TNFAIP2, TOR1A, TP53INP2, TPRG1L, TRDC, TRIM22, TSPOAP1, TTLL3, TYROBP, VWA5A, YOD1, YRDC, ZHX2
